# Striatum RNA M12 Module (Tan) PMID26900923

Organism: Mus musculus
Source: Enrichr library HDSigDB Mouse 2021
Set type: gene signatures collected for Huntington's disease research
Resource: https://www.hdinhd.org/

Genes (188):
Ppp1r3g, Map3k6, Afap1l1, Tfcp2l1, Tinagl1, Stard13, Mafb, Rhbdf2, Adgre5, Cdr2, Plekha1, Fkbp5, Tnfaip6, Mitf, Sgk1, Kctd13, Mertk, Ada, Dnm2, Fzd2, Tjap1, Plin3, Fam20a, Dennd3, Ncf1,
Rnf125, Rere, P2ry6, Ppp2r5b, Cdc37l1, Arhgap17, Foxo4, Tle3, Txnip, Spsb1, Sall3, Ucp2, Fmo2, Daam2, Arrdc3, Paqr5, Garre1, Lzts2, Selenop, Slc6a8, Tmem184b, Kcnn2, Tmc7, Rxra, Kcnk6,
Polr3e, F3, Dclre1b, Pim3, Imp4, Nfe2l2, Sf3b4, Herpud1, Mafk, Ss18, Ttc1, Plekhf1, Cmtm3, Cracr2b, Endod1, Mpi, Sema3g, Cables1, Il12rb1, Ston1, Tsc22d3, Eef1d, Castor1, Smim3, Plin4,
Pglyrp1, Cmklr1, Slc6a1, Lrrc8a, Erlin2, Il1r1, Fam107a, Sh3bp5l, Oplah, Plekhg2, Tppp3, Phactr4, Hif3a, Abcg2, Pstpip2, Net1, Smox, Pdk4, Ptgds, Adap2, Tekt4, Gpt2, Crot, Phyhd1, Rhou,
Gata2, Wfdc1, Tcim, Csnk1e, Bcl2l1, Ddit4, Klf15, Cldn1, Errfi1, Cdh19, Lims2, Epn2, Ptpn11, Angptl4, Mthfd1l, Htra1, Sult1a1, Kirrel2, Zbtb16, Rgcc, Pla1a, Cavin2, Rab4a, Bcar1, Adam15,
Scrt2, Slc25a19, Irf2, Usp54, Mlph, Il2ra, Sh3bp2, Ak3, Lyve1, Fas, Pnpla2, Cpm, Lbr, Emilin2, Depp1, Itpk1, Rin2, Slc7a5, Itgad, Tead4, Ralgds, Rgl3, Notch4, Lpin3, Tprn,
Cyth3, Mfsd2a, Rrp8, Rapgef3, Klf13, Plat, Cyth1, Lfng, Prr5, Snx1, Abhd15, Nfkbia, Arid5b, Rhpn2, Pde4c, Sdc4, Fdft1, Cebpd, Tlr7, Fzd7, Tmem204, Tns3, Gabrr2, Sgms1, Sez6l2,
Xdh, Gjb6, Arrdc2, Mtmr2, Pigc, Zcchc24, Lonrf3, Ramp2, Adipor2, Mavs, Smarcd2, Bag3, Slc2a1

Study: PMID:26900923
